# DUSP4

Organism: Homo sapiens
Source: Harmonizome dataset LINCS L1000 CMAP CRISPR Knockout Consensus Signatures
Set type: gene perturbation
Association: gene-gene associations by differential expression of gene A following perturbation of gene B
Measurement: gene expression by L1000 assay

dual specificity phosphatase 4. The protein encoded by this gene is a member of the dual specificity protein phosphatase subfamily. These phosphatases inactivate their target kinases by dephosphorylating both the phosphoserine/threonine and phosphotyrosine residues. They negatively regulate members of the mitogen-activated protein (MAP) kinase superfamily (MAPK/ERK, SAPK/JNK, p38), which are associated with cellular proliferation and differentiation. Different members of the family of dual specificity phosphatases show distinct substrate specificities for various MAP kinases, different tissue distribution and subcellular localization, and different modes of inducibility of their expression by extracellular stimuli. This gene product inactivates ERK1, ERK2 and JNK, is expressed in a variety of tissues, and is localized in the nucleus. Two alternatively spliced transcript variants, encoding distinct isoforms, have been observed for this gene. In addition, multiple polyadenylation sites have been reported. [provided by RefSeq, Jul 2008] (NCBI Entrez Gene Database, 1846)

Increased expression (250):
BAMBI, SSBP2, TM4SF1, TUBB6, G0S2, HSPA6, LAMB3, RBM34, LAMC2, H2AC6, GALNT3, PDGFA, SCG5, KRT17, TPBG, RFC5, RGS2, KRT14, NVL, HMGA2, KYNU, ELL2, INHBA, PLAAT3, DMTF1,
AMIGO2, SERPINB5, FABP5, ADM, FGG, ZDHHC6, PTHLH, ARHGEF3, CLEC2B, CXCL8, GREM1, SELENOP, HSPA1A, ANXA1, TSC22D1, FRZB, MCOLN1, TUBB2A, OSBPL10, HDGFL3, PUS3, TAC1, DUSP6, SOX9, EGR1,
SLC35F2, GEM, HMGA1, BTG3, H1-2, S100A2, NPC1, EMP1, ADK, UCK2, MYC, PAPSS1, CAPN2, UAP1, ODC1, EIF5B, GPR37, ANO1, TP53I3, ORC1, CLPX, FGB, CST1, LPXN, CDKN1A,
LMCD1, CAVIN3, IER3, PMEPA1, CYTL1, JCHAIN, VNN1, KLK6, PELO, EIF5, COMP, DSG3, CPB1, POLR2D, CHEK1, JAG1, ANXA5, F3, RAN, CYP1B1, ERG, DSC2, UCHL3, TGFA, ALDH1A3,
NPM1, TLR4, IL13RA2, RBMS1, HSPB1, PLCXD1, MID1IP1, AMPD3, MTMR2, CLTB, CEMIP, MED6, KRT5, MSN, CLC, POU2AF1, NPTX2, RPS6KA3, HGF, AKAP12, PLS3, RRS1, LIF, SLC35G2, BID,
OXSR1, SMYD2, IL11, PTS, BIRC3, UTP11, ITCH, IGF1R, KIN, DDX10, SPHK1, CNIH4, PDGFC, DYNLT3, HSPA8, TACSTD2, GABRP, MEIS1, NOLC1, UBE2E3, SERPINB8, NRBF2, RHOF, SERPINE2, MGLL,
AGO2, CHST11, MET, SC5D, KCTD12, TGDS, ATP6V1C1, CLDND1, MRPL19, PCSK6, UBQLN2, FAM171A1, GALNT6, SLC2A1, PDCD6IP, SAV1, STK17A, RIT1, TOMM34, KRT7, TNFRSF12A, SS18, C21orf91, HMOX1, OGA,
UTP3, FEZ2, ATAD2, RAP2A, DEPP1, MRPS28, ANKLE2, GNAS, CDA, LSM5, STX18, PPP4R1, CGRRF1, SERTAD2, HPRT1, CHAC1, RSRC2, LAMP5, CSGALNACT2, ZNF354A, GRAMD2B, NAPG, KLHL7, NRGN, VTCN1,
PTPN2, MZB1, RRAD, SLPI, HAPLN1, RPP30, NUDT9, CD22, ARL4A, PITRM1, ATXN3, MCM10, HSPA4, HOMER1, PITX1, AMMECR1, MRPS16, LYPLA1, SRP72, ZNF165, AIM2, ITPRID2, MYCBP2, MYO1B, PNN,
CYB5R2, ZNF706, TMEM126B, NRIP1, ING2, CDCP1, GLRX2, CCDC6, PDLIM4, EREG, GPATCH2, COL9A3, SST, FOSL1, ACVR1, H2BC12, PHLDA2, KLF6, RRP15, ZNF430, NDC1, KLK10, COL9A2, MRPL18, LINC00623

Decreased expression (250):
DUSP4, ST6GALNAC2, TFF3, ALDH1A1, CLU, PCP4, DHRS2, CCL5, COL5A2, RNPS1, UBE2L6, GAPDH, TYRP1, DES, OLFM4, SERPINF1, GMPR, PYCARD, RAPSN, IFITM1, AGR2, TSPO, MBOAT7, LGALS3BP, BCHE,
TNNT1, LAMA4, PBX1, PFKL, TMEM176B, SLC2A10, PNMA2, IFI35, CASP1, GATA3, NCAM1, LY6E, FGFR3, GAS1, PTGER4, GBP1, NUPR1, PDGFRL, ELOVL5, IDH2, PBK, GATM, CAPG, APOLD1, CDC20,
PLCB3, FCGBP, DCXR, NEDD9, APOD, EPHX2, PLSCR1, SNX10, FXYD3, CDH1, PSMB9, CBS, ASAH1, FTH1, SRGN, AKR7A2, SCUBE2, ARHGEF10, CDKN1B, PLAAT4, VDAC3, TNFRSF10B, PTPRD, NBL1, IRS2,
ECI1, COL1A2, XPO7, PAGE4, IFI6, SPARCL1, HEPH, BTG2, MFHAS1, CNOT7, UBE2S, TFF1, CREBL2, ANPEP, FADS1, PRUNE2, NRCAM, ISG15, CD320, MSRB2, KCNE4, TNKS, COLEC12, NOTCH1, CTSH,
P2RY14, GCAT, LTF, PTGIS, BST2, IFT27, NKG7, SARAF, ZNF587, KIAA0930, NEAT1, CXCL9, IDO1, PARM1, CTSB, SLC25A11, FASN, CHKB, TPD52L2, APOL2, CYBA, CD164, RHOB, LOXL1, IMPA2,
FHL1, LGR5, MAOA, JUP, TSPAN4, BPIFA1, FAR2, SIK1, GSTK1, SEMA3C, SPRED2, CTSK, GPX2, MX2, CELSR2, SLC3A1, ADGRL3, MICAL1, TBC1D16, CFB, ATP10B, CDK19, ACO2, ECHS1, FILIP1L,
HMGB2, PLPP3, PSME1, APMAP, KANK2, SLC2A4RG, PECR, SAMD4A, HLA-DQA1, NME3, ARHGAP6, GRAMD4, RAB11FIP1, OSR2, CD38, SULF1, BASP1, NME4, LRRC17, REV3L, PLN, DCT, C3, DUSP3, B4GALT5,
CTSD, S100A8, DENND5A, HOPX, SPR, QPCT, CRISPLD2, FBLN1, LGALS9, PSIP1, CST3, ASCL1, TIMM17B, TGOLN2, IL1R1, PCCA, CNPPD1, DENND2D, GLDC, ADGRG6, TSEN34, TSPAN12, BAX, OLFML3, PBLD,
TOB2, COL21A1, SGK1, MLPH, FBN2, GSTM3, HTRA1, MS4A6A, ZNF91, GAMT, SH3BGRL, ISLR, MYO1F, IFITM2, AMPH, TRIP6, CPQ, ALDH3A2, PER2, TRIB2, CYB561, ABCD3, GLO1, CSGALNACT1, RXRA,
SYT17, GPX1, AP3M2, CEACAM6, EMP2, IFITM3, ZNF512B, FGFR4, CILP, PSMB10, OAS1, TYR, IFIT1, APPBP2, ERLIN2, SRC, TP53BP1, REEP1, SMARCD3, NISCH, KCNJ2, PPP1R7, SIDT2, PRR11, CLCN3

Link: https://ncbi.nlm.nih.gov/gene/1846
